Gene list: SMS
Species: Homo sapiens
Database: Harmonizome dataset LINCS L1000 CMAP CRISPR Knockout Consensus Signatures
Description: spermine synthase. This gene encodes a protein belonging to the spermidine/spermin synthase family. Pseudogenes of this gene are located on chromosomes 1, 5, 6 and X. Mutations in this gene are associated with X-linked Snyder-Robinson mental retardation syndrome. Multiple transcript variants encoding different isoforms have been found for this gene. [provided by RefSeq, May 2012] (NCBI Entrez Gene Database, 6611)
Link: https://ncbi.nlm.nih.gov/gene/6611
Set type: gene perturbation
Association: gene-gene associations by differential expression of gene A following perturbation of gene B
Measurement: gene expression by L1000 assay

Increased expression (250):
CHP1, SLPI, RB1, TFPI2, NVL, KLK10, ISG15, LCN2, EIF5A, MAL, LGALS3BP, AKR1C2, JCHAIN, AKR1B10, GULP1, PI3, PRG2, IFIT1, CXCL1, CXCL2, AVPI1, WNT5A, POPDC3, H2BC5, ADGRG6,
MX1, PRPF4, ECM1, ARG1, IL6ST, AKR1C1, ID1, DEFB1, OXA1L, XIC, CCL20, ELF3, PTP4A1, S100P, CASP7, PLK2, CXCL8, STEAP1, IFI27, DEFA4, HAL, CLTB, IFI6, CITED2, FST,
MYO1B, TRIM16, JUP, MZB1, CEMIP, EMP2, RSL1D1, H2AC6, LBH, JUNB, BLNK, BIRC3, SCUBE2, IGLL1, EFNA1, PTGES, MAP4K4, CXCL5, CEBPG, SEMA3B, SCEL, CA2, FAS, SIK1, TECR,
IGFBP2, DNTT, NAT1, UBE2L6, IFIT3, MT1HL1, WFDC2, IFITM2, SERPINB2, IFIT5, GOT1, CCP110, DDIT3, DKK1, CAV2, P3H2, LAMB1, HMOX1, SCAND1, H1-0, SP110, AQP3, MICB, KRT14, KLF5,
RNF167, MEF2C, LGALS13, SNHG32, LPAR6, PPL, SREBF1, TCN1, BPI, IFIH1, GPX3, CH25H, NUTF2, ADI1, RHOF, PSMB8, LAMA3, OASL, EPHX1, DNAJB1, OSER1, RCBTB2, ISG20, SLC3A2, CLGN,
CYP2C18, BTG1, HERC6, BEX3, GCNT3, CD55, PRDX6, DCXR, EPX, TNNC1, ERI2, CEBPB, PEG10, GRWD1, CCN2, POU2AF1, NSDHL, CAV1, EDEM1, RHCG, ARL8B, MGMT, CARHSP1, SERPINB3, NPRL2,
CXCL3, MYH10, MT1X, TMC5, CHAC1, ATF4, CALML3, PSME1, POLR2J2, HSPB1, SLC1A1, TGFBR2, ABCG1, UBAP2, MED6, SSR3, IL1R2, GSTM3, SLC25A46, MPC1, SERPINB4, CD79A, NT5C2, VAMP8, MALL,
OSR2, CLDN1, IL2RG, PPID, ARMCX6, MYB, SORT1, AMOTL2, AK1, FRMD4B, KLHL21, KLK7, COX7A2L, FLRT3, SMU1, ABCA12, SVIL, KRT5, LCMT1, HSD17B2, IFITM1, CD69, SP140L, PDCD4, RETN,
CEBPA, ARL4D, ARHGAP29, IRF7, WDTC1, FSCN1, SERPINB8, CPNE1, ODC1, NIBAN1, YBX3, TGM1, CCNB1IP1, MT1G, ZNF394, RIOK3, RPL36, MKNK2, DNAJB9, ICOS, SCNN1A, AP1S1, GDPD3, ID3, EIF3K,
IL13RA2, MALT1, ATP5MC2, CDKN1A, AOPEP, SARS1, NPC1, IL18, SSR4, CDA, ATXN3, TENT5C, ACP3, AKR1C3, ATP6V0B, SERINC5, GPRC5A, TMED9, KLK11, VPREB1, ESD, H2BC12, SGCE, TUBA4A, CRCT1

Decreased expression (250):
RPS4Y1, POSTN, TLCD3A, PCNA, SELENOP, HNMT, MGP, BEX1, CXCR4, EIF1AY, KDM5D, PTPRN2, RNASE1, TLR4, KANK1, SLC1A3, PTGIS, TYMS, FABP4, PBX1, AZGP1, CTSZ, CDKN2A, KRT18, TMEM176B,
CD36, HOPX, PCP4, IL17RB, TFF3, TNFAIP6, GATM, IGFBP5, TNC, MPPED2, CPE, IDO1, FHL1, DPYSL3, NACC2, COL3A1, LGR5, PCLAF, GRIA2, ADAM9, ITGB2, TCTA, ASPH, TNS3, APOD,
CXCL10, PDGFD, NES, SPARCL1, MTMR11, DIXDC1, COLEC12, XYLT1, CXCL9, CD14, ADCY2, CCL19, RUFY3, MFAP5, MELK, PLOD2, SORL1, EFHD2, TAOK3, BTBD3, TGFBR3, SNX10, RHOBTB3, NTRK2, ZWINT,
TMT1A, FCER1G, IRF8, DMXL2, CPQ, CYP1B1, CBX5, SORBS1, FABP7, KRT7, TRIM44, RNASE6, MCUB, CD163, GAL, MS4A4A, CCR1, DDX3Y, MS4A6A, NPTN, OLFM1, PLCB1, RRM2, SLC4A4, STON1,
NIPSNAP2, INSM1, QKI, CHGB, TIMP4, SGCG, FGL2, ANXA5, LXN, FXYD6, NAP1L3, SOX9, VOPP1, SCD5, PDGFC, PPP2R2B, SETD6, KCNJ16, SLC38A1, KCTD12, PTPRA, ADAMDEC1, DPY19L1, REG3A, EPB41L3,
LIMCH1, ATP1A2, COL1A2, MEIS1, H2AZ1, CXCL14, FBXL5, PCK1, PMP22, LYZ, LYN, SQLE, PRDX4, NCAM1, CHD7, NUSAP1, ZFPM2, PEA15, DHRS2, SUB1, LRP8, DDX21, TLE4, VIM, TOX3,
CFD, SPINK2, TCF4, ANPEP, PLPP3, SATB2, CP, TFEC, YES1, SCGB2A2, DDX17, NLGN1, HDHD5, EMC2, RAP1GAP, AMPH, SFRP1, ASRGL1, CLIP3, KRAS, SLC7A7, DUT, ITGAV, PLBD1, PHKA2,
LOXL1, DYNC1LI2, APBA2, PAX6, PEG3, DLK1, PRC1, ANK2, CHRDL1, AKAP7, CEACAM5, LMNB1, GATA2, FGR, AGT, AVL9, TMEM158, MB, SNX5, LCP1, MAPKAPK5, HNRNPA2B1, PCSK1, TYROBP, EDEM3,
FBXO21, USP9Y, MAGI2, B3GALNT1, SCRG1, FRY, GOLGA8H, TRIM9, CHST2, KRT19, MXRA5, WSB2, INPP4A, PDLIM3, ELN, MCM6, PLIN1, ERBB4, ZBTB20, CBS, MAPK6, ID4, SDC2, SPARC, RIN2,
CACNA1A, DHX15, TYMP, TACC1, COTL1, GABBR1, CBR4, APLP2, RGS5, SALL2, CCL2, THYN1, ELAPOR1, PLA2G2A, SOX11, TIMP1, REG1A, NAA15, OSBPL10, MCM5, ADIPOQ, MEG3, ATP2A2, MMP9, GNA14
